Organism: Homo sapiens
Source: CM4AI KOLF21J CRISPRi Gene Perturbation Atlas, Harmonizome

Up-regulated genes (241):
ABHD12B, ACADM, ADGRF3, ADRB2, AFG3L2, AIFM3, ALDH8A1, AMIGO1, ANKRD52, AOAH, APBB3, ARL13A, ARL4A, ARRDC2, ASAH2, ATL1, ATOH7, B4GALT1, BBS5, BDKRB2, BICRAL, BTNL9, C1QL3, C2CD5, C2orf81,
CA7, CCDC78, CCNG1, CD160, CDH20, CDH5, CDH9, CDK20, CELF3, CELF6, CGB7, CHRNB2, CIROZ, CITED1, CLEC17A, CLEC4C, CNMD, CNPY4, COQ5, CPNE5, CSRNP1, CTAGE9, CTXND1, CYP4Z1, DCAF11,
DCTD, DCUN1D1, DDX4, DDX47, DEGS2, DHFR2, DNAJC19, DNASE1L1, DPRX, EBI3, ECEL1, EID1, EPGN, EPHA10, EPHA3, EPX, EXOC1L, FAM209A, FBXL15, FBXO6, FCSK, GALNTL5, GLOD5, GLUD2, GNG5B,
GPER1, GPR68, GYPE, HDAC10, HHEX, HLA-DPA1, HYCC2, ICAM1, ICAM5, IDH3G, IFITM10, IGFL3, IKZF1, IL10, INSL6, INSYN1, KANK4, KCNF1, KCNH1, KHDC3L, KIRREL2, KLHL42, KLKB1, KNG1, KRTAP5-5,
LCP2, LMNTD1, LOC107986837, LRRC26, LRRC63, LRRC66, LTBP3, LYL1, MAP4K2, MBIP, MCRIP2, MECP2, MEOX2, MFSD6L, MIER2, MMACHC, MMP26, MT1G, MT1H, MT1M, MT1X, MTTP, NBEAL2, NCR1, NFAM1,
NGF, NICOL1, NMBR, NTMT2, NUP37, OAS3, OPLAH, OPRK1, OPRM1, OR1L8, P2RY13, PCBP2, PCDHA4, PCDHAC1, PDE1B, PIGK, PIWIL2, PLA2G4C, PLD6, PNPLA6, POP5, PPP1R1A, PPP2R5B, PRKCA, PRMT2,
PROM2, PROZ, PRR19, PSMA8, PSMG4, PXDNL, R3HDM4, RBM27, RGPD5, RGS7, RIBC1, RPL23A, RPRD1B, RSPH1, RTBDN, RUMY3, SACK1H, SAMD15, SCN10A, SCPPPQ1, SDR42E1, SEC24A, SERPINE1, SERPINI1, SH2D7,
SIGLEC15, SLC10A4, SLC23A3, SLC35F5, SLC39A4, SLC4A10, SLC5A1, SLC5A5, SLCO1B1, SMIM10, SMIM36, SNTN, SPMIP3, SPRYD4, SPTBN2, SSTR3, STAT5A, STMND1, SULT1C3, TAFA1, TBC1D7-LOC100130357, TCEA2, TCEA3, TDRD1, TEX12,
TEX13C, TEX46, THPO, TIMM22, TIMM8A, TIMP4, TINCR, TMEM229A, TMEM236, TMEM253, TMEM266, TMEM86A, TNFRSF1B, TRADD, TRIM21, TRIM74, TRMT6, TRPC5OS, TRPM5, TSGA10IP, TST, TXN, TXNL1, UCP3, UGT1A7,
UGT1A8, USP35, UTS2R, VMA21, WDR87, WDR90, WFDC1, WSCD2, ZC3H12D, ZDHHC13, ZNF143, ZNF175, ZNF19, ZNF524, ZNF70, ZNF888

Silenced gene: RBM33
